Gene list: CPC016 MCF7 24H-sb 216641 hydrochloride-10.0
Species: Homo sapiens
Database: Enrichr library LINCS L1000 Chem Pert
Set type: genes differentially expressed after treatment with a drug or compound
Resource: https://clue.io/

Up-regulated or higher (42):
NRG1, CDC20, SYK, ALG12, EYA2, DR1, AKR1A1, EDEM3, BAZ2A, AKIRIN2-AS1, ABCF2, CBFA2T2, BCLAF1, CR2, AMT, GPR65, ART1, BHLHE40, AMZ2, IL22RA1, IQGAP1, SH3BP5, AMACR, ARHGAP25, ATXN10,
NPM1, GYS1, ETV2, IGFBP1, IER3IP1, JPT2, XRCC4, MFNG, HTR5A, LOXL3, VCL, DDR2, CDC40, ZNF148, CORO1A, BCR, NOTCH1

Down-regulated or lower (17):
- BMAL1 (basic helix-loop-helix ARNT like 1)
- PMS2P3 (PMS1 homolog 2, mismatch repair system component pseudogene 3)
- HESX1 (HESX homeobox 1)
- CCDC92 (coiled-coil domain containing 92)
- PSG3 (pregnancy specific beta-1-glycoprotein 3)
- BLOC1S1 (biogenesis of lysosomal organelles complex 1 subunit 1)
- DYNLL1 (dynein light chain LC8-type 1)
- COX7C (cytochrome c oxidase subunit 7C)
- NET1 (neuroepithelial cell transforming 1)
- PDE4DIP (phosphodiesterase 4D interacting protein)
- CPOX (coproporphyrinogen oxidase)
- THAP9 (THAP domain containing 9)
- CPA2 (carboxypeptidase A2)
- GOLGB1 (golgin B1)
- BLNK (B cell linker)
- AMD1 (adenosylmethionine decarboxylase 1)
- FN1 (fibronectin 1)
